# Niclosamide (olamine)_RKO

Organism: Homo sapiens
Source: Harmonizome dataset Tahoe Therapeutics Tahoe 100M Perturbation Atlas
Set type: drug perturbation
Association: gene-drug perturbation associations by differential expression of gene following drug perturbation
Measurement: gene expression by RNA-seq

Niclosamide (olamine) perturbation in RKO cell line (Tahoe Therapeutics)

Increased expression (100):
- HDAC9 (histone deacetylase 9)
- EEF2 (eukaryotic translation elongation factor 2)
- ABL2 (ABL proto-oncogene 2, non-receptor tyrosine kinase)
- HSPA5 (heat shock protein family A (Hsp70) member 5)
- ACTG1 (actin gamma 1)
- LOC112694756 (uncharaterized LOC112694756)
- JMJD1C (jumonji domain containing 1C)
- HSP90B1 (heat shock protein 90 beta family member 1)
- PGK1 (phosphoglycerate kinase 1)
- SAMD4A (sterile alpha motif domain containing 4A)
- EXT1 (exostosin glycosyltransferase 1)
- FRMD4A (FERM domain containing 4A)
- GBE1 (1,4-alpha-glucan branching enzyme 1)
- TNFRSF10D (TNF receptor superfamily member 10d)
- NDRG1 (N-myc downstream regulated 1)
- LAMB3 (laminin subunit beta 3)
- NUP58 (nucleoporin 58)
- KDM3A (lysine demethylase 3A)
- ZNF292 (zinc finger protein 292)
- FRMD6 (FERM domain containing 6)
- ERO1A (endoplasmic reticulum oxidoreductase 1 alpha)
- SPTAN1 (spectrin alpha, non-erythrocytic 1)
- FKBP15 (FKBP prolyl isomerase family member 15)
- OGA (O-GlcNAcase)
- ETS1 (ETS proto-oncogene 1, transcription factor)
- ARFGEF3 (ARFGEF family member 3)
- PRELID2 (PRELI domain containing 2)
- P4HA1 (prolyl 4-hydroxylase subunit alpha 1)
- CALD1 (caldesmon 1)
- GAPDH (glyceraldehyde-3-phosphate dehydrogenase)
- TTR (transthyretin)
- ELL2 (elongation factor for RNA polymerase II 2)
- CALU (calumenin)
- TPD52 (tumor protein D52)
- CAPRIN2 (caprin family member 2)
- FLNA (filamin A)
- TMF1 (TATA element modulatory factor 1)
- MCTP1 (multiple C2 and transmembrane domain containing 1)
- POLR2A (RNA polymerase II subunit A)
- GOLGA2 (golgin A2)
- RNMT (RNA guanine-7 methyltransferase)
- PPP1R15A (protein phosphatase 1 regulatory subunit 15A)
- PRKRIP1 (PRKR interacting protein 1)
- SEC31A (SEC31 homolog A, COPII component)
- EGLN1 (egl-9 family hypoxia inducible factor 1)
- LDHA (lactate dehydrogenase A)
- P4HB (prolyl 4-hydroxylase subunit beta)
- BNIP3L (BCL2 interacting protein 3 like)
- RABGEF1 (RAB guanine nucleotide exchange factor 1)
- HOOK2 (hook microtubule tethering protein 2)
- HSP90AB1 (heat shock protein 90 alpha family class B member 1)
- WDR26 (WD repeat domain 26)
- BLZF1 (basic leucine zipper nuclear factor 1)
- CANX (calnexin)
- PHF3 (PHD finger protein 3)
- PPFIA1 (PPFI scaffold protein A1)
- RPL13A (ribosomal protein L13a)
- BHLHE40 (basic helix-loop-helix family member e40)
- WDR45B (WD repeat domain 45B)
- YEATS2 (YEATS domain containing 2)
- AGAP1 (ArfGAP with GTPase domain, ankyrin repeat and PH domain 1)
- ENO2 (enolase 2)
- DDX50 (DExD-box helicase 50)
- GPATCH2L (G-patch domain containing 2 like)
- DGKI (diacylglycerol kinase iota)
- CREB5 (cAMP responsive element binding protein 5)
- NABP1 (nucleic acid binding protein 1)
- BTBD9 (BTB domain containing 9)
- KDM7A (lysine demethylase 7A)
- UBA6 (ubiquitin like modifier activating enzyme 6)
- RB1CC1 (RB1 inducible coiled-coil 1)
- SEMA3A (semaphorin 3A)
- CCDC47 (coiled-coil domain containing 47)
- TM4SF19 (transmembrane 4 L six family member 19)
- TMEM263 (transmembrane protein 263)
- RNF19A (ring finger protein 19A, RBR E3 ubiquitin protein ligase)
- SLC9A1 (solute carrier family 9 member A1)
- PRKCE (protein kinase C epsilon)
- DSCAM (DS cell adhesion molecule)
- ENTPD7 (ectonucleoside triphosphate diphosphohydrolase 7)
- AKAP9 (A-kinase anchoring protein 9)
- TUT7 (terminal uridylyl transferase 7)
- IQCJ-SCHIP1 (IQCJ-SCHIP1 readthrough)
- SETX (senataxin)
- MAP2K1 (mitogen-activated protein kinase kinase 1)
- PDK3 (pyruvate dehydrogenase kinase 3)
- KDM2A (lysine demethylase 2A)
- CEP135 (centrosomal protein 135)
- CEP95 (centrosomal protein 95)
- ENO1 (enolase 1)
- SUCO (SUN domain containing ossification factor)
- TAOK1 (TAO kinase 1)
- HDLBP (high density lipoprotein binding protein)
- KDM5C (lysine demethylase 5C)
- COPB1 (coat protein complex I subunit beta 1)
- UAP1 (UDP-N-acetylglucosamine pyrophosphorylase 1)
- MIMS1 (mitochondrial inner membrane structural 1)
- INSIG2 (insulin induced gene 2)
- CLTC (clathrin heavy chain)
- HLA-A (major histocompatibility complex, class I, A)

Decreased expression (100):
MT2A, NAV3, HSP90AA1, TXNRD1, ZFAND3, PTK2, RPL35A, SMURF2, WDR43, HSPD1, WAC, SRPK2, HMGA1, PTMA, ZEB1, IARS1, IPO7, EIF3E, ATP13A3, RPS21, KRR1, PSME4, TMSB10, OLA1, HNRNPA2B1,
HIF1A, HNRNPU, SMARCC1, RPL23, MATR3, RPS6, NCKAP1, HNRNPD, TCF12, TBL1XR1, CELF1, IGF2BP2, LRPPRC, CMSS1, ATAD2, NUP153, PUM2, GPHN, MAP4K5, CNOT4, PARD3, DIAPH3, RBM25, ECPAS, PFN1,
PUM1, IFI16, PA2G4, NOP58, RPS24, SERPINE1, PRKDC, RPL8, NAA50, ZCCHC7, CHD1, RHEB, FAF1, PPP2R2A, PDS5B, PKM, TOP1, DYRK1A, POLA1, RPLP1, NAA15, UBE2K, ACACA, PTBP2, SLMAP,
RAB3IP, MARK3, KPNB1, CNOT1, G3BP1, TRA2A, DHX9, NPEPPS, SRPK1, ANTXR2, RASA2, GPBP1, EIF5B, FTL, DHX15, HNRNPDL, RPL35, CNOT2, RPS19, NOP56, SLC38A1, IFI6, RPLP2, PDIA3, SPIDR
